# Rank-Positive Rank-Negative Luminal Subpopulations GSE71203 1

Organism: Homo sapiens
Source: Enrichr library RNAseq Automatic GEO Signatures Human
Set type: genes differentially expressed between conditions of a GEO RNA-seq study

Up-regulated or higher (250):
ADH5 PLK1 JCAD CKAP2 CDCA2 CENPW ARHGAP11A ALDH1L1 ERICH5 EPHA1 ARHGDIB TSSK6 DGAT2 SLC5A8 HAUS1 HRK KNTC1 CAMKV SNX7 SCFD2 PLEKHB1 C21orf58 MYBL2 KIFC1 RP11-561B11.2
PRIM1 ZSWIM3 HJURP ATAD5 HMMR DCLK2 SHISAL1 PARPBP CEACAM1 GBGT1 GPX8 DSN1 TMTC3 RP11-244H3.4 BUB1 PSIP1 RP11-124L9.1 TK1 CCNA2 ZNF85 AHNAK2 GMNN SORCS2 MMP2 SCAMP5
SKA1 ASPM ROR1 PEX5L BNC1 AMOTL1 RFC4 NDUFA9 PIK3R5 CEP128 TCN2 TMEM200C MATN2 MTA3 TRAIP CDC27 AC005517.3 GTF3C3 CDK2AP1 RRM2 ESD SLC6A20 MCM8 ANXA4 E2F2
HROB CSPG4 ZNF391 ACAN CEP170 TPST1 PODNL1 SERPINF2 FAM135A HASPIN CH507-9B2.9 BRCA1 CDC6 CMTM1 EFNA3 AMMECR1 TNFRSF11B COL22A1 DTX1 GIMAP2 ZC3HC1 GRB14 TACC3 MKI67 SLC36A1
RP11-123K3.4 TICRR SKP2 FANCA PCLAF ADAMTS14 PLEKHG1 SLC15A1 ARMCX1 FUT2 OXGR1 XPO6P1 CIT RP11-497H16.7 ELOVL4 THAP8 APOM NUSAP1 MGAT3 GINS1 DHFR HEPHL1 LIG1 COL4A1 RP11-178L8.4
CENPE ETV5 LRAT SACK1D SLC26A7 RAD51 NDC80 LNPK FANCI GPR143 ZFP69 FOXM1 MTX1 CHRNA5 SEPTIN6 EDN3 FRMD5 PYURF ESCO1 VDAC3 FDCSP BUB1B MELK NCAPG MCM5
FXYD3 ZWINT CDT1 LDHA AC004381.6 TOP2A HELLS CDK1 NDRG3 TSPAN12 TIMP3 TOMM40L INPP5A KIF11 KIF2C ZNHIT1 KIF18B FAM81A CNTN3 GRHL3 NT5DC2 HSDL2 PTTG1 NICOL1 CHAF1A
IQGAP3 PKMYT1 BLMH TBC1D31 NCAPH SHCBP1 CALM3 L1CAM CHRM3 CENPF WDR76 HDAC1 PRR11 TBCEL UHRF1 NIPSNAP1 NBL1 EFEMP1 SYNJ2BP-COX16 ACOT7 TGFBI RAD54B TMCC2 EVA1A RACGAP1
SERF1A RP11-722G7.1 PPP1R21 BBS9 CENPU KIF18A CFAP54 PHF6 CDCA5 POGLUT3 ZW10 FNDC1 CCNF MAD2L1 TTK CPS1 RAD54L DNA2 ZNF709 KNL1 AKR1C7P ASF1B LYPD3 PRPS2 LAMB1
PTPRZ1 THOC3 PRC1 LYPD1 PDE6D TPX2 ERGIC1 MEIOC SEPTIN8 PLK4 GALNT9 PSMA4 DLGAP5 SGO1 KCNJ16 TNFRSF11A MRPL11 ARHGAP11B CTPS2 PDZD11 UBE2C CDCA8 SRGAP2 FAM241B MBOAT2

Down-regulated or lower (250):
GASK1B, MAFK, CCN1, DCDC2, SDR16C5, A1BG, JSRP1, MYPN, SELPLG, CEACAM19, AC008522.1, TNF, NOTCH1, AMOTL2, TFF1, ID3, REXO1, ACSF2, DIO2, PNPLA2, SPDYE2, CACNB4, QSOX2, ELMO2, SPTBN4,
AC074141.1, SINHCAF, MAP3K8, AJUBA, FILIP1L, ATXN7, PLPP5, CPE, TFF3, NFATC2, ULK1, PGR, SIGLEC15, SACK1A, BCAM, C6orf132, TOR4A, DOT1L, SLC9B1, SEMA3C, LYPD6, IRS2, CAMK1G, GDF15, TFPI,
ZNRF2, LTB4R, CORO6, TENT5C, CSRNP1, ZBTB45P1, F3, ZNF702P, UCP2, MACC1, CXCL2, RRAD, EN2, C11orf52, TNFAIP3, MEF2D, ZNF574, TSLP, PRSS3, DUSP16, MAPK7, RNF44, PRSS23, DUSP14, ENPP1,
FHL2, FGD3, CTD-2583A14.10, CPSF4, CAPN8, HIP1R, MATN3, SYNPO2, TMC5, BMPR1B, SH2D3A, LMCD1, ARHGAP36, FOXQ1, PVR, TSPYL2, TMEM106A, AFF3, TAF9B, RHOBTB3, NR4A3, RP4-734P14.4, KRT17P2, SLC40A1, DNAJC12,
CAPN12, PLCD3, TAT, ALK, TMEM45B, MAPKAPK2, COL4A6, FAM169BP, GPR137B, HSPA7, ZNF316, GP6, BBC3, CCDC183, ZFYVE27, TMEM156, RP11-486B10.4, AP000275.65, NFKB2, INPP4B, TTC21A, TMEM259, AMPH, IFRD1, SEMA6D,
CFLAR, GOLT1A, PRX, GFOD3P, MLLT6, TRAPPC14, POF1B, RAI2, NFKBIZ, TRAF6, LILRA6, STEAP4, P2RY11, FRY, HCAR1, G6PC1, BATF, DUS3L, RASA2, ABAT, MAFG, CORO2B, CHRNA7, RP11-5A19.5, CP,
IDUA, RP1L1, ARL5B, ZNFX1, RP1-130H16.18, HIVEP2, TFAP2B, ICAM4, GADD45A, KDM6B, RP11-762I7.5, RP11-646I6.3, PDE4C, CROT, RP11-599B13.6, RHOH, TAPT1, CCDC78, MB21D2, SPAG1, MPP7, ZNF573, AR, PTX3, CSNK1E,
JUN, RP11-96C23.11, SLC7A2, RPL6P27, MAP3K7CL, STARD13, OTUD1, THOC6, RP11-196G11.1, FOSB, SLC44A4, CTD-3088G3.8, MUC5AC, FBXL8, TMEM81, SEMA3B, MS4A7, PREX1, IGFBP2, PPP1R15A, ANKRD30A, EPHA2, SIK3, DIPK1B, ZC3H11B,
ZNF462, KRT23, CLASRP, NR4A1, ANKRD20A19P, ARC, CTAGE8, RUSC2, SPECC1L-ADORA2A, C2CD4A, PLK3, CASZ1, SLC25A25, MUC6, MAP3K1, MEGF6, NTN4, MLPH, LMNTD2, OTUD4, ZSWIM4, RP4-800G7.2, ABCA4, PHF1, SYTL2,
ANKRD37, GOLGA6L22, IL20, NEDD4L, AGR2, AL365181.1, AP002962.1, ZXDB, CD274, EEF1A2, MXRA8, SNAPC1, SMPD3, MYCL, HCAR2, MAFF, SYTL5, STARD5, INAFM1, N4BP3, SPEN, CNN1, PLK2, PLIN5, IGSF1

Study: GSE71203
